# CPC006 VCAP 24H-pnu 74654-80.0

Organism: Homo sapiens
Source: Enrichr library LINCS L1000 Chem Pert
Set type: genes differentially expressed after treatment with a drug or compound
Resource: https://clue.io/

Up-regulated or higher (19):
AURKA, BET1, CCDC144A, CCL5, CD81, CDC45, CHIC2, CLSPN, COX7C, IQSEC3, NCK2, NET1, NR0B1, NR0B2, OXCT1, PAK4, PPARG, SMARCA4, TNFRSF4

Down-regulated or lower (14):
- ACOX1 (acyl-CoA oxidase 1)
- AGK (acylglycerol kinase)
- ATP2C1 (ATPase secretory pathway Ca2+ transporting 1)
- BAHCC1 (BAH domain and coiled-coil containing 1)
- CALCRL (calcitonin receptor like receptor)
- DLEC1 (DLEC1 cilia and flagella associated protein)
- ID3 (inhibitor of DNA binding 3)
- IGFBP1 (insulin like growth factor binding protein 1)
- IGFBP2 (insulin like growth factor binding protein 2)
- LMO4 (LIM domain only 4)
- MARS1 (methionyl-tRNA synthetase 1)
- NPAS2 (neuronal PAS domain protein 2)
- ZNF10 (zinc finger protein 10)
- ZNF862 (zinc finger protein 862)
